# moroxydine-5304

Organism: Homo sapiens
Source: Enrichr library Old CMAP
Set type: genes differentially expressed after treatment with a drug or compound
Resource: http://www.broadinstitute.org/cmap/

Up-regulated or higher (100):
ABCA2, ABCB9, ACOX3, AKAP9, APLP1, ASPH, ATM, ATP6V0A1, ATXN2L, BBS9, BCL9, BIN1, BTRC, CD82, CDC25A, CDK5RAP2, CENPO, CEP162, CHMP6, DOK1, DSE, E2F4, EML3, ESR1, FAM89B,
FCHO1, FLNA, FOXN3, G6PC3, GNB1L, GNL3L, HFE, HLA-J, HMGA1, HOMER3, HS1BP3, HTR1E, IDH2, IDS, IFI6, IKBKB, IL1R1, IQCK, KMT5A, KRT8P12, LAMP1, LHX6, LOC100289563, LOC399491, LRP6,
MAP2K5, MAP2K7, MDM2, MGC12488, MIA2, MICAL2, MPP2, MPPE1, NDUFB8, NGLY1, OSBPL2, PARD6A, PDCD11, PDGFA, PGBD5, PKNOX1, PLCB3, PLK4, PRKAR1B, PRODH, PTMS, RAB11FIP3, RAD54B, RANBP1, RIOK3,
RPL26, RPL7, SEMA3B, SH2B1, SKA1, SLC20A2, SLC27A6, SLC37A4, SLC48A1, STARD5, STK11, STK38, SYDE1, TACC1, TEAD3, TRIM44, TRIM66, UBAP2L, WDR1, YBX2, YIPF6, ZNF248, ZNF318, ZNF609, ZSCAN26

Down-regulated or lower (100):
ALDOC, ANKFY1, ANKZF1, ANXA2P3, ARFRP1, ARHGEF26, ASB6, ATP13A2, BDH2, BEX4, BMAL2, CARD8, CASD1, CASP3, CBX7, CCDC186, CCNT1, CFD, CLDN15, CLSPN, CLUHP3, CPPED1, CWF19L1, DAPP1, EAF2,
EGLN3, ERCC3, EXOC5, FAM50B, FANCE, FBRS, FHOD1, FLVCR2, GADD45A, GDAP1, GLMN, H1-3, H2BC11, HLA-DRB1, IL15RA, ILK, IPPK, ITGA2, ITPRID2, KIF13B, KIF3A, LAMA3, LOC100272228, LOC100287025, LOC171220,
LOC730101, LOXL1, LRCH1, MAFB, MAP3K2, MEIS2, METTL16, METTL2B, MGA, MOK, NES, NPM3, NUAK1, NXN, OSMR, PCYT2, PDGFRL, PEX26, PGP, PLEKHA1, PNRC1, POGLUT1, PRAF2, RHBDF2, RIBC2,
RIGI, RNASEL, SCD5, SND1-IT1, SPINK4, STARD13, STK16, SYTL2, TAF15, TIMM50, TMC7, TMUB2, TRMT2A, UNC119, USP20, VGF, WDCP, WRAP73, XYLT2, ZC3H3, ZDHHC11, ZNF219, ZNF273, ZNF282, ZNF571
